CPC006 SW948 6H-sb 216763-10.0
Homo sapiens, Enrichr library LINCS L1000 Chem Pert

Set type: genes differentially expressed after treatment with a drug or compound
Resource: https://clue.io/

Up-regulated or higher (56):
ADAMTS13, AFF1, APBA1, ARHGAP26, ARIH1, ASAP2, ATP6V0C, CBLL1, CD4, CDK17, CREB3L1, CTDP1, CYP3A43, DDX42, DECR2, DMWD, EID1, ERG, FAM234B, GNAT1, GTF2H2B, HDC, HERC6, HLTF, HUS1,
IFNA2, IGHM, IL21R, ITCH, KCNA2, KCNMA1, L1CAM, LGALS8, LOX, LRPAP1, MIIP, NFIB, NPEPL1, NQO2, NR0B2, NRP1, PATJ, PIGF, PPIA, PPIC, PRKG1, PRPF4, REEP4, RPA1, RREB1,
SERPINA6, SLC26A1, SMC1A, UBR7, XPNPEP2, ZNF443

Down-regulated or lower (43):
- ACO2 (aconitase 2)
- ADCY9 (adenylate cyclase 9)
- AKR1C1 (aldo-keto reductase family 1 member C1)
- AMPD1 (adenosine monophosphate deaminase 1)
- AMZ2 (archaelysin family metallopeptidase 2)
- AP3S2 (adaptor related protein complex 3 subunit sigma 2)
- ATP6V1D (ATPase H+ transporting V1 subunit D)
- B3GALT4 (beta-1,3-galactosyltransferase 4)
- BCAT2 (branched chain amino acid transaminase 2)
- BIRC2 (baculoviral IAP repeat containing 2)
- BLK (BLK proto-oncogene, Src family tyrosine kinase)
- CALU (calumenin)
- CAPN9 (calpain 9)
- CCL5 (C-C motif chemokine ligand 5)
- CCT8L2 (chaperonin containing TCP1 subunit 8 like 2)
- CCZ1 (CCZ1 vacuolar protein trafficking and biogenesis associated)
- CENPE (centromere protein E)
- CHRNG (cholinergic receptor nicotinic gamma subunit)
- CLCN7 (Cl-/H+ antiporter 7)
- CLEC11A (C-type lectin domain containing 11A)
- CRYZ (crystallin zeta)
- DCHS2 (dachsous cadherin-related 2)
- DDR2 (discoidin domain receptor tyrosine kinase 2)
- DENR (density regulated re-initiation and release factor)
- DPT (dermatopontin)
- EBP (EBP cholestenol delta-isomerase)
- EN1 (engrailed homeobox 1)
- EPS8L2 (EPS8 signaling adaptor L2)
- ERBB3 (erb-b2 receptor tyrosine kinase 3)
- GATA1 (GATA binding protein 1)
- GNL3L (G protein nucleolar 3 like)
- GSTZ1 (glutathione S-transferase zeta 1)
- HTRA2 (HtrA serine peptidase 2)
- IKBKE (inhibitor of nuclear factor kappa B kinase subunit epsilon)
- ILK (integrin linked kinase)
- KIFBP (kinesin family binding protein)
- KRT10 (keratin 10)
- LOXL1 (lysyl oxidase like 1)
- NRIP2 (nuclear receptor interacting protein 2)
- NRIP3 (nuclear receptor interacting protein 3)
- OXA1L (OXA1L mitochondrial inner membrane insertase)
- SOX4 (SRY-box transcription factor 4)
- TP53 (tumor protein p53)
